Organism: Homo sapiens
Source: Enrichr library Sciplex Drug Perturbation Signatures 2025
Set type: genes differentially expressed after treatment with a drug or compound
Resource: https://jaspar.elixir.no/

Up-regulated or higher (500):
PIEZO2, SNX29, GNPDA1, GNL3, PAPOLG, NCOA7, CREBBP, DCBLD2, HSP90AA1, RHOBTB1, PSMA7, NRP1, NR3C1, EIF3I, ATRN, NSD2, EIF4B, SMG7, SLC31A1, BUD23, SACS, EPS15, LAMA5, SLC9A7, RRBP1,
PKM, RAB33B, REEP5, ANXA2, RPLP2, DPY19L3, NUP107, ERN1, CBX5, MELK, PDE10A, NBAS, PIGL, ASAP1, RAP1GDS1, CUL4B, SEZ6L2, TCF12, CA12, SMAD6, SPHK2, SLCO3A1, PHF14, B4GALT4, GLI2,
SLC12A2, ANKRD26, SPECC1, AKR1C1, EXOC4, SFT2D2, ELP3, KIF4A, NSMCE4A, CELSR1, PSMA1, RPL18, SERPINE1, MTCL1, RNF138, DHX33, KCTD13, CALR, TNFRSF10D, DERL2, TP53, SLTM, VKORC1L1, TTC39B, MYO19,
GPHRA, ARB2A, FGD6, PI4KA, LUZP1, INVS, HSPB1, SFTPA2, PTK2, UBE2H, FMN1, RPS8, ATE1, BUB1B, CMIP, GK5, AOPEP, RPL32, CENPF, UGGT2, CCDC14, STX8, ABTB3, NRCAM, ZBTB44,
PLOD2, MMS22L, RSPO3, EPB41L1, FANCC, DOCK10, SH3RF2, TBC1D5, TEAD1, FRMD5, KPNA2, GALNT14, CDK5RAP2, XYLB, LEMD3, RPS21, CRADD, BCL11B, RPS6, MAP2K1, COX8A, GEMIN5, FAM133B, NOP56, GXYLT1,
S100A6, WIPF1, CAPN2, IPO7, RNF217, MED13L, USP15, CD2AP, WWC1, RPS14, PIK3R1, CHCHD3, CALM2, LRRFIP1, MGA, LARP1, PAWR, PARD3, KANK1, DSPP, UHRF2, SH3D19, KLF7, RPL37A, NPEPPS,
DNAJC5, ANP32A, CHD3, SETD2, SSBP2, COX15, RAB3GAP2, ZMYND8, CD81, ZFHX3, SPIDR, MON2, MBOAT7, TANC1, FNBP1L, KAT6A, CHD1, TBC1D14, CD44, MAP4, ELMOD3, EHMT1, PTAR1, ZNF367, TASOR2,
RUSC2, YTHDC2, MIDEAS, SECISBP2L, PRRC2C, NR6A1, EMSY, ACTN4, LDAH, MLH1, SWAP70, CLIP1, SOX9, RAD51B, MCFD2, SELENOI, NIPSNAP2, MACF1, NASP, FRMD3, NCOR2, SLC41A2, ASXL2, TAPT1, PTGR1,
USP9X, TCF3, ITFG1, UPF2, AGTPBP1, NPRL3, GAPDH, SLC25A43, ANKRD12, ARHGDIA, ZNRF3, MPDU1, GALNT18, TENT4A, AHNAK2, KATNBL1, FBXW2, RPP14, DIS3L2, EREG, LASP1, HNRNPH1, POLR1A, ASXL1, OAZ1,
ACBD6, TNKS, AHI1, VRK1, PLXNA2, TAF4, BASP1, PDS5A, LARGE1, GCLC, GGNBP2, DPY19L1, VCP, PLCH1, SLC9A2, VPS26A, SRSF4, PRKCA, GSR, ALDH3B1, PM20D1, UBA52, S100A10, BCAP31, RNF43,
SHROOM3, YAF2, CASK, ABCC1, POTEF, SLC4A7, KPNB1, DLGAP4, ANAPC10, NUFIP2, SLC7A11, ITGB3BP, GLIS3, DCTN4, ECE1, SCRIB, YWHAB, R3HDM2, PALS2, CALM1, NT5C3A, PSMB5, TMED2, NOLC1, ZNF251,
RPS5, SCGB1D1, SPATA6L, LMO7, PSMD1, MAST2, G3BP2, HNF1A, ARL6IP1, KIF13A, CSGALNACT1, RPL15, LARS2, STXBP5, PDE4D, ASPH, ARHGAP21, KDELR1, HSP90B1, STT3B, PALB2, G3BP1, TAOK1, NKTR, RSRC1,
RAB3GAP1, UPF3A, CENPE, LCLAT1, SMURF2, MBD5, GATAD2A, TUBB, MRPL41, SMAD3, SUPT5H, TUBA1B, RFX7, DST, THADA, SYCP2, SLC19A1, DDX56, UBL4A, VGLL4, NLN, RPS9, RPRD2, MBD4, ZFR,
NARS2, MAP4K3, N4BP2, NCAPD2, UGGT1, DOCK1, PCDHB16, PKP4, ADCY8, PTMS, CCNYL1, MGST1, EXOC6, RTTN, CCT3, NCAPG2, LIMCH1, ZNF507, ALDH1A1, ACIN1, GTF2I, USP48, NAMPT, CCDC186, FANCA,
RAB10, FARSB, ID1, CXADR, RNF168, EIF3E, SMG6, RPLP1, FOXA2, FPGS, ESF1, VTI1A, LIMS1, CXXC1, SNRPB, PDE7B, CDK6, ACSL3, RAB34, ZNF207, PHC3, PPIA, NEDD8, ADGRE5, FTL,
PCM1, ANKRD28, PDE7A, FBXO34, YTHDF2, INO80D, CUEDC1, RRP1B, CHD4, FADS2, MLEC, CHN1, HAT1, AP1S3, DNAJC2, TAX1BP1, POLG2, PNN, CNTLN, PKN1, TBK1, IGSF1, SPTBN1, LRRC40, ABCF2,
WDHD1, TNRC18, MYO18A, E2F3, PRR11, ZFYVE27, GRB2, SYMPK, MAML3, TTLL4, CYRIB, ERC2, PTPRK, NAE1, SSH2, SSH1, ZC3H13, SMC1A, ZNF346, SKA2, ATAD2B, CREM, C5, MYO1E, ENO1,
IER5L, HNRNPL, APMAP, PPP1CB, SGCD, KRT8, SIPA1L3, AHCYL2, PDGFD, TTC7A, BAZ2B, SYNE2, EARS2, HSDL2, TICRR, WAPL, MRPS18B, ZNF526, UBE2K, MAP3K20, AREG, PHF12, ROCK2, RAB28, CTCF,
GPC6, FAM120A, KIF3C, CDC42BPA, DMXL2, MBTD1, ACTN1, NAA25, ARRB2, STARD13, CKAP4, HELLS, ERC1, PPCDC, ANXA1, SLC38A6, STIM2, BCLAF1, CNIH1, NUSAP1, BUB1, ELP4, CCT7, IKBKB, NMRAL1,
SPNS1, PARG, MKI67, RDH11, AKR1B10, NONO, PBX1, AP1G2, XRCC5, ABCC2, GCLM, MAP1B, EHD2, PTOV1, ID3, ZFAND3, MARK3, TCAF1, RNF220, SLC7A5, CNOT10, SMIM44, POLR2B, RPS6KC1, GTSE1

Down-regulated or lower (500):
ABCC3, ABCC4, ACYP2, ADAMTS10, AGR2, AK1, AKAP12, AKAP13, AKR1B1, ALDH3A2, AMBRA1, ANK3, ANKIB1, ANKRD27, ANKRD44, ANKRD52, ANTXR1, APBB2, API5, APP, APPL2, AQR, ARF4, ARFGEF3, ARHGAP17,
ARHGAP26, ARHGAP5, ARHGEF28, ARHGEF3, ARID1A, ARID1B, ARID2, ARIH1, ARL4C, ARMH3, ASH1L, ATM, ATP2A2, ATP2B1, ATP5F1A, ATP5MC2, ATXN2, ATXN3, AUTS2, AVL9, BCAS3, BIRC6, BMPR1B, BMPR2, BTAF1,
CACNA1D, CACNA2D1, CACUL1, CAMK2D, CAPN7, CASTOR2, CBFA2T2, CBFB, CBR4, CCDC138, CCDC57, CCNT1, CD151, CD55, CD63, CD99L2, CDC27, CDK13, CEBPZ, CELF1, CERS6, CFH, CFLAR, CHD8, CHST11,
CLIP2, CLSTN1, CLU, CNKSR3, CNNM1, CNOT2, CNTN1, CNTNAP3B, COG7, COL4A3, COMT, COPB2, CP, CPLANE1, CRIM1, CST1, CST3, CSTPP1, CTSD, CTSL, CUX1, CXCL5, CYP24A1, CYP4F3, CYSTM1,
DARS1, DCAKD, DENND4A, DENND4C, DPEP2, DSG2, DUSP16, ECI1, EFNA5, EGR1, EHBP1, EIF2AK2, EIF2S2, ELF3, ELOF1, EML4, EP300, EPAS1, EPC1, EPN2, EPS8, ERGIC3, ERMP1, ERRFI1, EXOC2,
EZR, FAM20B, FBXL17, FBXL2, FCGBP, FGA, FGB, FILIP1, FN1, FNBP4, FNDC3A, FNDC3B, FOSL1, FOSL2, FOXK1, FOXO1, FOXP1, FRYL, FXYD5, GALNT11, GCC2, GLG1, GLYR1, GMPS, GOLGA4,
GOLM1, GPATCH2L, GPATCH8, GPBP1, GPCPD1, GPRC5A, GPX2, GRAMD1A, GRAMD1B, GRID1, GRK3, GSTP1, H1-10, HAGH, HDLBP, HECTD4, HEXA, HGSNAT, HIP1, HM13, HNRNPF, HSPA4, HSPA9, HSPD1, ICE2,
IDI1, IGBP1, IGF1R, IGSF11, IMMP2L, IMMT, ITGB1, ITPA, ITPR2, IWS1, JMJD1C, JUP, KANSL1, KDM3B, KLF12, KLF13, KLHDC4, KMT2C, KMT5B, KPNA4, KRT7, KRT81, KTN1, LAMB1, LDLR,
LGALS12, LGSN, LHFPL2, LIPH, LITAF, LMTK2, LPGAT1, LPP, LRMDA, LRP10, LRP8, LTBR, LUC7L, LUC7L3, MACROD2, MAN2C1, MAP2K4, MAP3K2, MAP3K21, MAP3K8, MARCHF6, MAST4, MAU2, MCU, MDM2,
MDM4, MEF2A, MEIS3, METAP2, MIA3, MKLN1, MLLT10, MLPH, MLXIP, MORF4L2, MPG, MPHOSPH9, MPP3, MPRIP, MRPL13, MSI2, MSN, MTDH, MTHFD1L, MUC5AC, MUC5B, MYADM, MYO10, MYO1D, MYOF,
NAP1L4, NBEA, NCOA2, NCOA3, NDE1, NEDD4, NEK9, NFAT5, NFE2L2, NFIA, NFX1, NINL, NIPBL, NOL10, NPAS2, NPC1, NQO1, NRG1, NT5C2, NTN4, NUP98, NVL, OGA, OPA3, OSMR,
P4HB, PACS1, PAN3, PARD3B, PAXIP1, PCDH9, PCNX2, PCNX4, PCYOX1, PDE8A, PDIA5, PDIA6, PDLIM5, PDZD8, PER2, PHB2, PHF21A, PHLPP2, PJA2, PLA2G4A, PLA2R1, PLCB1, PLD3, PLEC, PLEKHA6,
PLEKHG2, PLPP1, PLS3, PMS1, POFUT3, POM121, PPFIA1, PPIP5K2, PPM1H, PPP1R12B, PPP4R1, PRICKLE2, PRKCSH, PRKDC, PRPF3, PRPF8, PSEN1, PSMD8, PTGES2, PTGS2, PTPRJ, PTPRM, PUM2, QRICH1, R3HDM1,
RAB2A, RAB6A, RABGAP1L, RAP1B, RAP1GAP2, RAPH1, RB1CC1, RBFOX3, RBM26, RBM6, RBMX, RDX, RHBDD1, RHOBTB3, RHPN2, RIN2, RIOK3, RNASE12, RNF145, RNF213, RNPEP, ROBO1, RPH3AL, RPL13A, RPL19,
RPL23, RPL23A, RPL37, RPL6, RPL7A, RPL8, RPLP0, RPS11, RPS2, RPSA, RUFY2, S100A4, SAMD4A, SBF2, SBNO1, SCARB1, SCD, SCN8A, SEC16A, SEC23IP, SEC24D, SEPTIN6, SERF2, SERINC5, SERPINA2,
SETBP1, SETX, SF3B1, SFXN5, SGMS1, SGO2, SH3RF1, SHANK2, SINHCAF, SIRT1, SKIL, SLC1A5, SLC22A3, SLC23A1, SLC25A16, SLC30A5, SLC38A1, SLC38A2, SLC38A9, SLC7A1, SMAD2, SMARCA1, SMC6, SMYD4, SNAP25,
SNRPD2, SOAT1, SPAG9, SPATS2, SPIRE1, SPPL3, SQSTM1, SRFBP1, SSR2, SSR3, STAG2, STK24, STRBP, STRN, STRN3, SUPT16H, SUPT6H, SYPL1, SYT1, TACC1, TACC2, TAF1B, TAF2, TALDO1, TBC1D22A,
TBC1D8, TBCA, TCF25, TFCP2, TFPI, TGOLN2, THOC2, THRAP3, THSD4, THSD7A, TMC5, TMED10, TMEM156, TMEM65, TMOD3, TNFRSF10B, TNFRSF1A, TNFSF15, TNPO1, TNRC6B, TPI1, TPM3, TPM4, TRA2A, TRAF3,
TRIM27, TRIM44, TRPC4AP, TRRAP, TSG101, TTC28, TUT4, TXLNG, TXN2, TXNRD1, UBAP1, UBE2D2, UBE2O, UBE3D, UBXN2A, UEVLD, UGCG, UNK, URI1, USP36, USP53, VDAC2, VIM, VMP1, VPS53,
VSIG10, WAC, WASHC5, WDPCP, WDR11, WDR26, WDR44, WDR45B, WWP1, XIAP, XPO1, XPR1, YARS1, ZBTB20, ZBTB4, ZCCHC10, ZCCHC7, ZDHHC20, ZER1, ZFAND6, ZMYM5, ZNF280D, ZNF331, ZNF644, ZNF652

Gene list: A549 ZILEUTON 1ΜM 24H
